K562 RG108 10UM 24H
Homo sapiens, Enrichr library Sciplex Drug Perturbation Signatures 2025

Set type: genes differentially expressed after treatment with a drug or compound
Resource: https://jaspar.elixir.no/

Up-regulated or higher (497):
SLC12A6, IARS2, MIPOL1, CATSPER2, BCAP31, RPL32, R3HDM2, RPS6, PCCB, RPL18, RPS17, SAMD4A, SLC1A5, GRB10, PUM1, EXOC7, TMOD1, USP3, CYB561, TMEM120B, TGFB1, ASPH, SET, NUDCD3, CTSC,
ASXL2, MAP4K3, EIF3H, TERF1, TLK2, NEDD4L, RPLP2, RB1CC1, PNISR, TRIM44, SFMBT2, RPL14, MAGT1, CDC42BPA, PCBP2, MYDGF, RPL34, TAX1BP1, POFUT3, CDK1, FAM13A, RPRD1A, HAGH, CLSPN, TFRC,
XRCC2, PGPEP1, SPPL2A, SCAF11, CTNNA1, TNRC6C, ARMC1, RRM1, TAB2, PTGES3, PRDX5, HBG1, FUS, ACSL3, CAMSAP2, CTCFL, RBBP8, TMEM143, OSBP, TCF20, COMMD1, PSEN1, UBAP2L, ARL15, EVI5,
ZFC3H1, PILRB, RPAP2, DOCK7, ST3GAL2, UQCC1, NMU, ANP32B, TMSB10, EZR, IGBP1, IST1, NPL, ANK3, TMEM131, CNOT6, MDN1, AKIRIN1, ARL6IP1, TRAPPC6B, MBOAT2, HBA1, OSBPL3, MED15, ERGIC2,
PMEPA1, CRCP, SLC29A2, MARCHF3, FBXO42, HNRNPK, EEA1, ODR4, CLTC, EXO1, CNOT10, PLCL1, TTLL7, CST3, TPI1, ZZZ3, SH3D19, LOC112694756, RCOR1, POM121, KIF13B, VEGFB, RPS11, LRIF1, CPSF3,
CBX3, NUDT4, COL6A3, MTHFR, PPP1R9B, FXYD5, IDH1, TGFBR3, KDM4C, HNRNPA2B1, EIF2B3, GTF2IRD2B, ARID1A, PTK2B, ACACA, SCD, LIMS1, INSIG1, SEC31A, ZNHIT6, ZNF655, PCDHB11, ZBTB41, CALR, BSG,
NEK9, EIF2AK4, NADK, H3-3B, PPIG, ENO1, CEP89, HSPG2, RBM5, PRKCA, RPLP0, CDK6, SOS1, ABCA3, USP34, COX15, ZNF654, ANXA4, ANAPC16, CHD8, SERPINB9, HNRNPA1, PRR14L, WARS1, RBBP6,
BCAT1, TNFRSF10A, USP48, MSL2, GPAT3, HDLBP, FHIT, CNTNAP2, PIEZO1, ACVR1B, BICD1, MYO9B, CAMKMT, CCDC88A, BMP2K, FER, TMEM50B, ICAM4, SMC6, NEMF, BABAM2, TET3, PPP2R5A, NDC80, DNAJC11,
FASN, RTN4, HYCC1, MBOAT7, RBM39, RPL37, NCAPG, HDGF, CAPZA1, SDCCAG8, CSTB, RTF1, EXT1, SEPTIN6, ATL2, SKP1, STEAP1B, RAB10, RPL15, ZKSCAN1, GANAB, NSMCE1, FLNB, KLHL7, ALG8,
EIF3K, CLSTN1, HOMER2, ATP6V0B, TATDN1, RPS18, NUMBL, ADAMTS14, CPEB4, CPQ, USP8, RAI14, TOP6BL, DICER1, NIBAN2, FDFT1, HOMER1, ATXN7L3B, SNX25, FAM178B, FARSB, RACK1, ASCC2, THRB, DDIT4,
NIPBL, TADA3, SAPCD2, ANKRD28, PABPC1, ANXA11, PDE8A, RUFY2, RORA, KIF13A, HERC2, SLC25A36, CDC42, NDC1, UQCRH, AGO2, RAPGEF1, DFFA, SDHA, RPL5, LAPTM4B, CEP162, HBA2, DCAF16, TTC3,
HNRNPF, RPLP1, IMMP2L, STXBP5, YY1, SRSF4, RFWD3, TBL1XR1, NDUFS8, GRIN2D, ABCC4, EPRS1, LUC7L, MLEC, RCL1, IQGAP2, GAPDH, CHCHD2, ATP11B, SPCS3, VPS39, TAF1, TMEM41A, CASK, CCT2,
GLMN, SLC25A37, GPCPD1, RBM25, THOC1, CLNS1A, RAPGEF2, ZBTB20, ARHGAP18, XRN1, KCNQ5, MICU1, RAP1GDS1, WDR70, RPL22, ZDHHC9, HSP90B1, UBA1, HIC2, YWHAB, PRDX2, YWHAQ, MORF4L1, H2AZ1, VWA8,
SNRNP40, BLVRB, TMPO, PTP4A2, ELL2, ANK1, LAPTM5, MRTFA, FGD6, GCLC, DTL, AP1S2, ERMP1, KYAT1, FAM216A, HMGCS1, TTC21B, RHOBTB3, HMGCL, GCC2, SETD5, NAMPT, METTL8, NDUFA5, NCBP3,
BACH2, GSR, DPH6, MAML3, ARHGAP24, PPP1R12A, P2RX1, TYW1B, KCMF1, MGA, OSTC, CTNNB1, RAB3GAP2, GPHN, SESN2, RNF26, ATG5, ENPP3, SCN9A, THADA, TUBA1B, SSR1, LTBP4, NR2C1, PEX6,
ZEB1, UBA2, RPN2, RCAN3, UBC, ARHGAP11B, ATG7, R3HDM1, ATP2A2, RPL27A, SQLE, RNASE1, ADARB1, ZNF846, CAB39, UBQLN1, SLC6A8, SLC7A5, MUSK, ACBD6, PATL1, HBG2, SLC16A1, DMD, CARD11,
SORBS1, SLC44A5, NUB1, MMAB, DMWD, FBXO11, USP9X, PFKFB4, PPARD, ALDH1A2, UTP6, MAP3K20, IGF2R, NCOA3, UBE3D, HUWE1, SNX9, TNIK, OSBPL9, CTNNAL1, KRT19, ARHGAP6, GAB2, VKORC1L1, TCF25,
PPP2R5C, DRAP1, ZBTB44, PKN1, DIAPH1, ITGA5, OFD1, TIMP1, KYNU, EYS, FBXO17, TANGO6, KNOP1, ATXN2L, RPS8, RSRP1, SRRM2, VEPH1, SESN3, CENPE, WDR73, RRP36, FAM3A, TET2, PPP1R15B,
DHDDS, TCOF1, DNAJC8, PPP2R5E, FSCN1, FAM78A, MACROH2A1, SARS2, BCAS2, SHMT1, HDAC2, SLC7A11, TFDP2, NDUFS1, PDLIM7, ACTR3B, NBAS, KCNH2, LTN1, GPBP1, AFG2A, UBE2H, SPATA17, LARP4, ADAR,
SBNO1, PEAK1, STIL, LYN, NEBL, MAP2K1, NIBAN1, PRP4K, TRIT1, RPSA, PSME4, GDA, BUD23, PICALM, RPRD1B, ELAPOR2, UPF3A, FNDC3B, HERC4, HSPH1, PLIN4, SMARCC1

Down-regulated or lower (498):
AMBRA1, MCPH1, KLHL20, CBFB, LIMA1, ACSF3, TAF15, GNAQ, ADNP, ZBTB35, C2CD3, ENOSF1, DNAJC6, RSBN1, RPS6KB1, GART, WDR44, KMT2A, PAFAH1B2, PFDN1, HNRNPA3, SCAI, PUM2, PTGES2, ARID4A,
SCLT1, FUT8, RLF, SEMA4B, LMBR1, SMYD3, SEC63, CHD9, EVL, FDPS, MYO1D, RNPS1, SLC25A42, CDC14A, DPY19L3, FANCI, SUZ12, TRA2B, NFX1, MTMR14, MARK4, DENND4A, UBAP2, HSDL2, ATF7IP2,
HAUS6, ROCK2, UIMC1, IFT88, FTO, HDAC8, SSH2, PTPRA, FKBP5, DOCK11, AHCTF1, PTBP3, HECTD4, MICAL3, HNRNPC, SNRNP70, PELI1, SH2B3, SPTBN2, RBL1, KMT5B, ACOX1, NMRAL1, AGO4, TRAPPC9,
NUP155, RBBP4, MEF2C, MGAT5, USP24, CMTM4, ANTXR2, TAF2, TMEM168, TIAM2, ABL2, KIF2C, SERPINA2, SCAF4, NSD2, DENND1A, GPR107, GOLGA4, CEP85L, MVD, ELOVL5, DMXL2, DNAAF5, STK4, ZNF215,
ZFR, KMT5A, HPCAL1, HNRNPAB, SETD2, ELOF1, AHDC1, WDR20, ETF1, KIAA1328, ABI1, KLHL5, RIPOR3, IPO9, CCNY, STAU2, MLXIP, PSMA1, MIB1, ZNF652, ZNF146, PSMD2, RHOA, NALF1, DLGAP3,
ALG13, RABL6, SLC25A16, MKLN1, TNPO2, AAK1, CD46, NPLOC4, TTBK2, DNAJC1, TPM4, SPOP, ARFGEF2, PI4KA, POLR3A, MEIS2, CLTCL1, CORO2A, STXBP4, SLC45A4, UBE2D3, NACA, COPA, CLEC16A, ABCC1,
CHML, PDS5B, RPL35, TIMELESS, TK1, PPTC7, MON2, MARCHF7, AGPAT5, MRPS25, KIF18B, RAP1A, SLC2A3, ZDHHC5, VPS51, TASOR2, RAB28, ERBIN, IGF2BP1, FOXK2, CELF2, EXOC5, SCMH1, VPS13B, YES1,
ZMYND8, VRK3, FRMD8, RAB22A, ADGRB3, ZC3HAV1, MRE11, MARCHF6, STRBP, MED12, WDR33, RARS1, PRRC2B, CMIP, PCSK7, SGMS1, ATP11C, CHST11, SUSD1, EEF2, PRC1, PDE3B, ASH1L, PRRC2C, TRAPPC10,
KIF20B, VPS26A, RASSF3, KAZN, RCC1L, G3BP2, FBXO46, FRRS1, ATAD2, PARD3, GATAD2B, MCAM, RAD23A, RFX7, AGPAT3, PIP5K1A, USP37, MAST4, EEF1D, FANCA, BCAS3, TPX2, TFR2, NOL9, UGGT1,
SPTBN1, PHC2, S100PBP, MAP3K5, SCG3, MROH1, FNIP2, ZDHHC17, XPO1, MNAT1, SMC4, MCCC1, EIF4E, CDC42BPB, PDE4D, ARID2, GNB1, MAP2K2, OTUD7B, EPB41, IMMT, CERS6, PPARGC1B, LTAP1, PUS7,
RERE, ERCC6L2, CLIP1, LRP12, UBE2L3, WDR62, SMG1, RPTOR, GABRG3, ATRN, EZH2, AP2B1, ORC4, RPS5, TMED10, TRPC4AP, HNRNPLL, PPM1H, MBNL1, WAC, DENND1B, SAP130, KNTC1, BAZ1A, PSMD5,
TAOK3, SIK3, EPM2AIP1, FXR1, RDX, FNBP4, DMXL1, TFPI, HIBADH, JMJD1C, XPOT, DNPEP, STIM1, UBXN4, CHORDC1, MACC1, CLASP1, MOB1B, CRKL, UTRN, AK1, EIF3E, KATNA1, LPIN1, ARFGEF1,
KRIT1, CDIN1, MLH1, MAPK1, ARID5B, RIC8B, NLN, RNF214, AK2, PMS1, SPAST, BCR, ZCCHC7, FGF13, DCAF12, CTBP2, FAM193A, CFAP20DC, UBE2R2, TAC4, NPRL3, NPM1, ADIPOR2, NLRP1, USP32,
SSBP3, KYAT3, RNF10, CFDP1, PHACTR4, MESD, PCDH9, CCT5, HM13, UBP1, KDELR1, ZYG11B, DNAJC5, PIAS1, REPS1, H2BC15, IWS1, PKIB, SACK1A, GALNT15, ETV6, NRDC, LYRM4, RABGAP1L, PRMT3,
CCND3, PRKAR2A, KDM2A, ADAM17, MBD4, GSE1, XRCC5, FARS2, OLA1, ZNF292, ANKIB1, ZFPM2, DSCAM, PIP5K1B, CRK, ABHD3, CHD4, CNOT1, GBE1, UBE2D2, ZNF789, DCAF10, IGF2BP2, NAE1, TMEM108,
NDUFA10, BCL2L1, ILRUN, EIF4G3, BRIP1, PSMD6, BAZ2B, PJA2, CWC27, WRN, CORO1C, COG5, ATP5F1B, MYB, WASF2, MAN1A1, PTBP2, CPSF7, FAM168A, STARD7, PRDM10, RFX2, LRBA, FYB1, ELP6,
ACTR2, ELP2, MADD, KDM4B, SNX24, CD55, XRCC4, LIN28B, USP15, KAT2B, DDI2, MORF4L2, UVRAG, DHRS7B, MTREX, ANKRD27, BLTP3A, TMEM245, CEP170, LARP1, EP300, SAFB, ESRRB, ADD3, CBFA2T3,
KTN1, DBT, MACF1, TNFAIP8, GOLGB1, SLC11A2, TCAF1, VDAC3, ETFA, PDSS1, HLCS, UNC13D, CDKAL1, CREBBP, UBR5, SCARB1, NUP153, TTC28, WDR26, HSP90AA1, SINHCAF, ACSL4, PRELID2, IPO7, INTS3,
SYNCRIP, SORT1, NSMCE2, PRMT5, NUP214, TMBIM6, NOL4L, UROD, TAF8, IQCB1, RNF19A, SATB2, SOX6, ADGRV1, QKI, SLCO2B1, CAPZB, FBH1, RPS16, KIAA0232, PPIB, CUX1, E2F3, CNKSR3, RPS6KA5,
KLHL23, PAFAH1B1, ATP13A3, HNRNPH1, KDM5A, TRA2A, WWOX, CFLAR, SCFD2, LSM14A, BRAF, CKAP5, HP1BP3, MTR, ELOVL6, CIZ1, AAGAB, ARF1, HSP90AB1, GSPT1, VDAC1, ELF2, REEP3
